Organism: Homo sapiens
Source: Enrichr library RummaGEO DrugPerturbations 2025
Set type: genes differentially expressed after treatment with a drug or compound
Resource: https://rummageo.com/

Up-regulated or higher (124):
- AARD (alanine and arginine rich domain containing protein)
- ABLIM1 (actin binding LIM protein 1)
- ACP7 (acid phosphatase 7, tartrate resistant (putative))
- ADAM21 (ADAM metallopeptidase domain 21)
- ALPP (alkaline phosphatase, placental)
- ANKRD44 (ankyrin repeat domain 44)
- ANTXR1 (ANTXR cell adhesion molecule 1)
- APBB1 (amyloid beta precursor protein binding family B member 1)
- ARHGEF7 (Rho guanine nucleotide exchange factor 7)
- ARX (aristaless related homeobox)
- ASH2L (ASH2 like, histone lysine methyltransferase complex subunit)
- ATP6AP1 (ATPase H+ transporting accessory protein 1)
- ATRNL1 (attractin like 1)
- BHLHE41 (basic helix-loop-helix family member e41)
- C8orf48 (chromosome 8 open reading frame 48)
- CALD1 (caldesmon 1)
- CAMK1D (calcium/calmodulin dependent protein kinase ID)
- CASQ1 (calsequestrin 1)
- CCDC25 (coiled-coil domain containing 25)
- CCDC9B (coiled-coil domain containing 9B)
- CD24 (CD24 molecule)
- CDYL2 (chromodomain Y like 2)
- CIART (circadian associated repressor of transcription)
- CLIC2 (CLIC family member 2)
- CNTN4 (contactin 4)
- CPT1A (carnitine palmitoyltransferase 1A)
- CRACDL (CRACD like)
- CRPPA (CDP-L-ribitol pyrophosphorylase A)
- CYB5R1 (cytochrome b5 reductase 1)
- CYP4V2 (cytochrome P450 family 4 subfamily V member 2)
- DEDD (death effector domain containing)
- DMRT2 (doublesex and mab-3 related transcription factor 2)
- DOCK3 (dedicator of cytokinesis 3)
- DSPP (dentin sialophosphoprotein)
- ECE1 (endothelin converting enzyme 1)
- EDA2R (ectodysplasin A2 receptor)
- ERG (ETS transcription factor ERG)
- FAM133A (family with sequence similarity 133 member A)
- FAM25G (family with sequence similarity 25 member G)
- FGR (FGR proto-oncogene, Src family tyrosine kinase)
- FREM2 (FRAS1 related extracellular matrix 2)
- GOLGA6B (golgin A6 family member B)
- GSPT2 (G1 to S phase transition 2)
- H2BC4 (H2B clustered histone 4)
- H2BW2 (H2B.W histone 2)
- H4C15 (H4 clustered histone 15)
- HDAC7 (histone deacetylase 7)
- HENMT1 (HEN methyltransferase 1)
- HIF1AN (hypoxia inducible factor 1 subunit alpha inhibitor)
- HIGD1C (HIG1 hypoxia inducible domain family member 1C)
- HSPG2 (heparan sulfate proteoglycan 2)
- IDS (iduronate 2-sulfatase)
- IRX5 (iroquois homeobox 5)
- KERA (keratocan)
- KLF12 (KLF transcription factor 12)
- KLHDC10 (kelch domain containing 10)
- KLHL4 (kelch like family member 4)
- KRTAP5-1 (keratin associated protein 5-1)
- LTBR (lymphotoxin beta receptor)
- MACROH2A2 (macroH2A.2 histone)
- MAGED4 (MAGE family member D4)
- MCF2L2 (MCF.2 cell line derived transforming sequence-like 2)
- MECOM (MDS1 and EVI1 complex locus)
- MECP2 (methyl-CpG binding protein 2)
- MGP (matrix Gla protein)
- MICU3 (mitochondrial calcium uptake 3)
- MITF (melanocyte inducing transcription factor)
- MOSPD1 (motile sperm domain containing 1)
- MSRA (methionine sulfoxide reductase A)
- MXRA5 (matrix remodeling associated 5)
- NAGK (N-acetylglucosamine kinase)
- NAP1L3 (nucleosome assembly protein 1 like 3)
- NAV3 (neuron navigator 3)
- NEBL (nebulette)
- NECAP1 (NECAP endocytosis associated 1)
- NETO1 (neuropilin and tolloid like 1)
- NOMO3 (NODAL modulator 3)
- NOTCH2NLR (notch 2 N-terminal like R)
- OR4C6 (olfactory receptor family 4 subfamily C member 6)
- PBLD (phenazine biosynthesis like protein domain containing)
- PCDHGB4 (protocadherin gamma subfamily B, 4)
- PGBD1 (piggyBac transposable element derived 1)
- PI4KB (phosphatidylinositol 4-kinase beta)
- PIP4K2C (phosphatidylinositol-5-phosphate 4-kinase type 2 gamma)
- PLCB4 (phospholipase C beta 4)
- PLEKHA5 (pleckstrin homology domain containing A5)
- PMVK (phosphomevalonate kinase)
- POLR2J3 (RNA polymerase II subunit J3)
- POM121L2 (POM121 transmembrane nucleoporin like 2)
- PROC (protein C, inactivator of coagulation factors Va and VIIIa)
- PRR32 (proline rich 32)
- PTPN23 (protein tyrosine phosphatase non-receptor type 23)
- RAP2C (RAP2C, member of RAS oncogene family)
- RBM11 (RNA binding motif protein 11)
- RBM24 (RNA binding motif protein 24)
- RCBTB2 (RCC1 and BTB domain containing protein 2)
- ROBO1 (roundabout guidance receptor 1)
- SELL (selectin L)
- SFMBT2 (Scm like with four mbt domains 2)
- SH3RF2 (SH3 domain containing ring finger 2)
- SLC12A9 (solute carrier family 12 member 9)
- SLC4A1AP (solute carrier family 4 member 1 adaptor protein)
- SMARCA1 (SNF2 related chromatin remodeling ATPase 1)
- SMPD1 (sphingomyelin phosphodiesterase 1)
- SNRPN (small nuclear ribonucleoprotein polypeptide N)
- SPATS2 (spermatogenesis associated serine rich 2)
- SPOCK3 (SPARC (osteonectin), cwcv and kazal like domains proteoglycan 3)
- STIM2 (stromal interaction molecule 2)
- STOX2 (storkhead box 2)
- SUCO (SUN domain containing ossification factor)
- TAF7 (TATA-box binding protein associated factor 7)
- TMEM217B (transmembrane protein 217B)
- TNFAIP8L2-SCNM1 (TNFAIP8L2-SCNM1 readthrough)
- TUSC3 (tumor suppressor candidate 3)
- UBE3B (ubiquitin protein ligase E3B)
- VWA3B (von Willebrand factor A domain containing 3B)
- WDR7 (WD repeat domain 7)
- XKR8 (XK related 8)
- YY1AP1 (YY1 associated protein 1)
- ZC4H2 (zinc finger C4H2-type containing)
- ZFHX4 (zinc finger homeobox 4)
- ZNF462 (zinc finger protein 462)
- ZNF827 (zinc finger protein 827)
- ZSCAN23 (zinc finger and SCAN domain containing 23)

Down-regulated or lower (181):
AATF, ABCD4, ACTR3B, ADSL, AEBP1, AK1, AKR1E2, AP4S1, APEX1, ASAP1, B4GALT5, BCL2L2, C8orf82, CAPZA2, CARM1, CARMIL1, CCNI, CCP110, CDC42EP5, CDC50B, CDKL1, CFAP46, CHCHD2, CHMP4B, CIAPIN1,
CMBL, CNIH1, COL23A1, COMMD5, CPNE5, CTSC, CYB5D1, DBF4, DCP1A, DEPTOR, DHX33, DNAAF2, DNAJC3, DNMT3B, DOCK9, DTD2, ECT2, EEF1A2, EEF1D, EFR3A, EMX1, EPHB3, ETV4, EXD2, FBLIM1,
FBXO4, FGFR4, FMNL2, G2E3, GMDS, GPNMB, GSDMC, GSTT1, GTF3A, HHATL, HLA-DRB3, HMGXB4, HNRNPL, HOXA2, HOXD4, HS6ST2, IPO5, IPO7, ISM1, KCND3, KIAA0753, KIAA0930, KRT3, KYAT3, LPGAT1,
LRCH1, LRPPRC, LYNX1-SLURP2, MAF1, MAP3K21, MED16, MED30, MEN1, METTL3, MIDEAS, MMD, MPV17L, MRPL36, MRPL49, MRPS15, MRPS31, MYRF, MZT1, NAE1, NAPSA, NDUFA2, NECTIN1, NEU3, NIPAL4, NLRP2,
NMNAT3, NOB1, NPM3, NT5C3B, NUDT19, NUP210, OPLAH, PABPN1, PARP2, PHF2, PLA1A, PM20D2, POC1B-GALNT4, POLDIP2, POLR2G, PPA1, PPP2R3C, PPP6R3, PRR36, PRR5, PSMC6, PTCD3, PTDSS2, PTK2, PTRH1,
PUS1, QNG1, QSOX2, RAD21, RCOR1, RFK, RFT1, RNASE1, RPGR, RPL27, RPS14, RPS5, RPSA2, SAV1, SCARB1, SERPINB13, SF3A2, SIAE, SIN3A, SLC16A1, SLC17A9, SLC22A31, SLC39A4, SLC52A2, SLCO4A1,
SNAP25, SNAPC1, SPCS2, SSBP4, STAT5B, STRN3, SUZ12, TEX30, TFAM, TGDS, THOC6, TIAM1, TIGD5, TMEM45B, TMX1, TOP1MT, TOX4, TSNARE1, TTC7B, TTLL10, TUFM, UGGT2, UNC5A, VWA8, YIF1A,
ZDHHC8, ZNF207, ZNF256, ZNF354C, ZNF502, ZNF584

Gene set: GSE239844 8 V 5 CRIZOTINIB HUMAN
Study: GSE239844
